Organism: Homo sapiens
Source: Enrichr library LINCS L1000 Chem Pert
Set type: genes differentially expressed after treatment with a drug or compound
Resource: https://clue.io/

Up-regulated or higher (8):
- ABCC3 (ATP binding cassette subfamily C member 3)
- ACADL (acyl-CoA dehydrogenase long chain)
- AKR1C3 (aldo-keto reductase family 1 member C3)
- C6orf62 (chromosome 6 open reading frame 62)
- CAPRIN2 (caprin family member 2)
- CDKN2A (cyclin dependent kinase inhibitor 2A)
- FAM120A (family with sequence similarity 120 member A)
- FAM184A (family with sequence similarity 184 member A)

Down-regulated or lower (15):
IFT81, TCF12, DPF2, MVB12B, GUF1, ITGB1BP1, SEC23A, KRT5, STK38, TACC2, ADD3, MTCL1, UBE3C, TRIB3, SMYD3

Set: CPC012 VCAP 6H-BRD-K62169556-10.0
